Organism: Homo sapiens
Source: Enrichr library LINCS L1000 Chem Pert
Set type: genes differentially expressed after treatment with a drug or compound
Resource: https://clue.io/

Up-regulated or higher (103):
ANKRD2, DNAJB2, MEAK7, LOC145678, GUF1, OPRM1, ELK4, HAVCR1, DOCK6, HES1, ATP6V0A1, PARD3, MARS1, ITCH, PVR, DECR2, JMJD7, ZBTB24, ZNF783, INTS9, IFNGR1, KDM4B, IMPDH1, AAK1, TEAD3,
ACAA2, PRNP, TBC1D1, TMEM106C, HUNK, TANK, MAX, IDE, CLEC1B, BRD3OS, KNG1, CCKBR, DDB2, DUSP7, TLL2, ALDOA, AAGAB, IL12A, LETM1, KIF22, DYNLT3, NR0B2, NPR2, TAFAZZIN, CPD,
SLC26A1, ITGA2, AKAP17A, TMT1A, APOA1, KRIT1, PNP, NR2E3, WFDC8, COPZ1, ZNHIT2, DSP, EI24, OGT, PPAN, POU3F2, DKFZP434A062, PVALB, ANKRD26, ZNF79, NSUN6, DNMT1, HSPA1L, TERF2IP, NRXN3,
ZNHIT6, SFRP1, PTPRC, YBX1, COCH, CLN8, TGM2, NTRK2, RETSAT, ADD3, NFIB, TCP11L1, NOX4, WASHC3, DTNA, H2BC8, PAGR1, ITIH4, AFF1, PPP1R14B, NR0B1, IL6ST, RASA1, RNF19A, LAMB4,
NPAS1, CALU, ALDH9A1

Down-regulated or lower (81):
- BNC1 (basonuclin zinc finger protein 1)
- COMP (cartilage oligomeric matrix protein)
- COG7 (component of oligomeric golgi complex 7)
- PDPK1 (3-phosphoinositide dependent protein kinase 1)
- PRKAR1A (protein kinase cAMP-dependent type I regulatory subunit alpha)
- HADHB (hydroxyacyl-CoA dehydrogenase trifunctional multienzyme complex subunit beta)
- GABRA4 (gamma-aminobutyric acid type A receptor subunit alpha4)
- DBH (dopamine beta-hydroxylase)
- GAREM1 (GRB2 associated regulator of MAPK1 subtype 1)
- TCERG1 (transcription elongation regulator 1)
- PLK1 (polo like kinase 1)
- ESR1 (estrogen receptor 1)
- RAB11FIP2 (RAB11 family interacting protein 2)
- ASMT (acetylserotonin O-methyltransferase)
- APEH (acylaminoacyl-peptide hydrolase)
- C2 (complement C2)
- AP3S2 (adaptor related protein complex 3 subunit sigma 2)
- ARHGAP25 (Rho GTPase activating protein 25)
- CEP85 (centrosomal protein 85)
- CRABP1 (cellular retinoic acid binding protein 1)
- BAG4 (BAG cochaperone 4)
- AP2S1 (adaptor related protein complex 2 subunit sigma 1)
- CYB5R4 (cytochrome b5 reductase 4)
- DEFB1 (defensin beta 1)
- CA4 (carbonic anhydrase 4)
- PRKAR1B (protein kinase cAMP-dependent type I regulatory subunit beta)
- CCDC93 (CCC complex scaffolding subunit CCDC93)
- CREBBP (CREB binding lysine acetyltransferase)
- GNG5 (G protein subunit gamma 5)
- ASCL1 (achaete-scute family bHLH transcription factor 1)
- LYRM9 (LYR motif containing 9)
- IL4R (interleukin 4 receptor)
- ASGR2 (asialoglycoprotein receptor 2)
- ATXN7L1 (ataxin 7 like 1)
- DNM1 (dynamin 1)
- TMCO1 (transmembrane and coiled-coil domains 1)
- CYP1A1 (cytochrome P450 family 1 subfamily A member 1)
- NPC1 (NPC intracellular cholesterol transporter 1)
- CACNB1 (calcium voltage-gated channel auxiliary subunit beta 1)
- CEP83 (centrosomal protein 83)
- FMO2 (flavin containing dimethylaniline monoxygenase 2)
- SLC5A6 (solute carrier family 5 member 6)
- CBFA2T2 (CBFA2/RUNX1 partner transcriptional co-repressor 2)
- ZMYM2 (zinc finger MYM-type containing 2)
- DHRS2 (dehydrogenase/reductase 2)
- TGFB1 (transforming growth factor beta 1)
- DPF2 (double PHD fingers 2)
- BMP15 (bone morphogenetic protein 15)
- GOSR1 (golgi SNAP receptor complex member 1)
- HLA-DMA (major histocompatibility complex, class II, DM alpha)
- AOX1 (aldehyde oxidase 1)
- ASPH (aspartate beta-hydroxylase)
- BABAM2 (BRISC and BRCA1 A complex member 2)
- EID1 (EP300 interacting inhibitor of differentiation 1)
- CAPRIN1 (cell cycle associated protein 1)
- FAM13A (family with sequence similarity 13 member A)
- APOC1 (apolipoprotein C1)
- HDAC6 (histone deacetylase 6)
- SMNDC1 (survival motor neuron domain containing 1)
- SBSPON (somatomedin B and thrombospondin type 1 domain containing)
- CGREF1 (cell growth regulator with EF-hand domain 1)
- HOOK1 (hook microtubule tethering protein 1)
- DR1 (down-regulator of transcription 1)
- CAPNS1 (calpain small subunit 1)
- ASPN (asporin)
- CARMIL1 (capping protein regulator and myosin 1 linker 1)
- COMT (catechol-O-methyltransferase)
- NCK2 (NCK adaptor protein 2)
- PDHX (pyruvate dehydrogenase complex component X)
- ARPP19 (cAMP regulated phosphoprotein 19)
- AGBL5 (AGBL carboxypeptidase 5)
- CR2 (complement C3d receptor 2)
- CHI3L1 (chitinase 3 like 1)
- ASIC2 (acid sensing ion channel subunit 2)
- FAM149B1 (family with sequence similarity 149 member B1)
- BBS7 (Bardet-Biedl syndrome 7)
- EIF3M (eukaryotic translation initiation factor 3 subunit M)
- CRB1 (crumbs cell polarity complex component 1)
- CD163 (CD163 molecule)
- HTATSF1 (HIV-1 Tat specific factor 1)
- IFNA2 (interferon alpha 2)

Set: CPC010 HEPG2 6H-itavastatin ca-10.0
